Gene set: Bestatin (hydrochloride)_SW 900
Species: Homo sapiens
Database: Harmonizome dataset Tahoe Therapeutics Tahoe 100M Perturbation Atlas
Description: Bestatin (hydrochloride) perturbation in SW 900 cell line (Tahoe Therapeutics)
Set type: drug perturbation
Association: gene-drug perturbation associations by differential expression of gene following drug perturbation
Measurement: gene expression by RNA-seq

Increased expression (100):
CYP1B1, FTL, SFTPA2, FTH1, INTS6, MCL1, VEGFA, EIF2AK2, STC2, RPL35A, SQSTM1, QSOX1, HNRNPH1, EGR1, NALF1, RPL31, AHRR, TGFB1, SCD, B2M, HERC4, PLEC, RPS27, HLA-B, GPRC5A,
RERE, PHLDA1, MX1, LRRC23, TBC1D8, HLA-A, RAB7A, CANX, DNAJA1, IFI44L, PTMA, NRG1, SLC16A6, CST3, PPP1R15A, SMOX, EIF1, GFPT1, RPL11, PCDH7, CYB5R3, ZCCHC7, PDE10A, PKM, TOMM7,
APP, SOS1, ATF4, LDHA, SAMD4A, CALR, CCNL1, CDH13, RPS13, YLPM1, DSPP, ENO2, OASL, COG5, RPS14, HDAC8, MAPKAPK2, EIF5B, ATP1B3, RBCK1, ERN1, MMP14, EGLN3, ZYX, GLCCI1,
PHYKPL, AREG, NR4A1, IER5, IFIT3, VGF, RPS8, NFE2L1, IFITM1, HMGB3, OSTC, PFKFB3, FBN1, FMNL2, VDAC1, COL5A2, ERP44, PELO, RPL37, RBMS3, GUK1, CEMIP, MGAT4B, ATP11A, SPOCK1

Decreased expression (100):
- GAPDH (glyceraldehyde-3-phosphate dehydrogenase)
- FN1 (fibronectin 1)
- TRIO (trio Rho guanine nucleotide exchange factor)
- HMGA2 (high mobility group AT-hook 2)
- DCBLD2 (discoidin, CUB and LCCL domain containing 2)
- FNDC3B (fibronectin type III domain containing 3B)
- ASPH (aspartate beta-hydroxylase)
- NAMPT (nicotinamide phosphoribosyltransferase)
- UBC (ubiquitin C)
- AHR (aryl hydrocarbon receptor)
- GBE1 (1,4-alpha-glucan branching enzyme 1)
- PTK2 (protein tyrosine kinase 2)
- S100A6 (S100 calcium binding protein A6)
- HSPA5 (heat shock protein family A (Hsp70) member 5)
- CENPF (centromere protein F)
- TXNIP (thioredoxin interacting protein)
- ITGA2 (integrin subunit alpha 2)
- DST (dystonin)
- HSP90B1 (heat shock protein 90 beta family member 1)
- EXT1 (exostosin glycosyltransferase 1)
- MT2A (metallothionein 2A)
- PRRC2C (proline rich coiled-coil 2C)
- KCNQ5 (potassium voltage-gated channel subfamily Q member 5)
- SPAG9 (sperm associated antigen 9)
- MAP4K4 (mitogen-activated protein kinase kinase kinase kinase 4)
- MAP1B (microtubule associated protein 1B)
- CDC73 (cell division cycle 73)
- ARL6IP1 (ARL6 interacting reticulophagy regulator 1)
- CXCL8 (C-X-C motif chemokine ligand 8)
- LCORL (ligand dependent nuclear receptor corepressor like)
- VIM (vimentin)
- BIRC6 (baculoviral IAP repeat containing 6)
- MKLN1 (muskelin 1)
- RUNX2 (RUNX family transcription factor 2)
- NRIP1 (nuclear receptor interacting protein 1)
- CALU (calumenin)
- ITGA1 (integrin subunit alpha 1)
- MKI67 (marker of proliferation Ki-67)
- GLIS3 (GLIS family zinc finger 3)
- AHNAK (AHNAK nucleoprotein)
- YWHAZ (tyrosine 3-monooxygenase/tryptophan 5-monooxygenase activation protein zeta)
- TFPI (tissue factor pathway inhibitor)
- TPR (translocated promoter region, nuclear basket protein)
- NRP1 (neuropilin 1)
- ANKRD11 (ankyrin repeat domain 11)
- ZNF292 (zinc finger protein 292)
- ERO1A (endoplasmic reticulum oxidoreductase 1 alpha)
- PPFIBP1 (PPFIB scaffold protein 1)
- SPATS2L (spermatogenesis associated serine rich 2 like)
- TMSB4X (thymosin beta 4 X-linked)
- VCL (vinculin)
- KDM5B (lysine demethylase 5B)
- NAP1L1 (nucleosome assembly protein 1 like 1)
- OSMR (oncostatin M receptor)
- RPL26 (ribosomal protein L26)
- AP2B1 (adaptor related protein complex 2 subunit beta 1)
- SUCO (SUN domain containing ossification factor)
- TMEM131 (transmembrane protein 131)
- NIPBL (NIPBL cohesin loading factor)
- HIF1A (hypoxia inducible factor 1 subunit alpha)
- CLTC (clathrin heavy chain)
- ASPM (assembly factor for spindle microtubules)
- TAS2R14 (taste 2 receptor member 14)
- RPS27A (ribosomal protein S27a)
- TOP2A (DNA topoisomerase II alpha)
- ATP1B1 (ATPase Na+/K+ transporting subunit beta 1)
- SEPTIN7 (septin 7)
- RNF145 (ring finger protein 145)
- H1-0 (H1.0 linker histone)
- PLEKHA5 (pleckstrin homology domain containing A5)
- OSBPL8 (oxysterol binding protein like 8)
- RASAL2 (RAS protein activator like 2)
- MARCHF6 (membrane associated ring-CH-type finger 6)
- DENND5B (DENN domain containing 5B)
- TFG (trafficking from ER to golgi regulator)
- FOXP1 (forkhead box P1)
- PLOD2 (procollagen-lysine,2-oxoglutarate 5-dioxygenase 2)
- ZMYND8 (zinc finger MYND-type containing 8)
- FNBP1 (formin binding protein 1)
- RAD21 (RAD21 cohesin complex component)
- RBMS1 (RNA binding motif single stranded interacting protein 1)
- CAPN2 (calpain 2)
- SMYD3 (SET and MYND domain containing 3)
- COPA (coat protein complex I subunit alpha)
- FAF2 (Fas associated factor family member 2)
- SEC31A (SEC31 homolog A, COPII component)
- FAM13A (family with sequence similarity 13 member A)
- ANKRD28 (ankyrin repeat domain 28)
- MAML2 (mastermind like transcriptional coactivator 2)
- PTGS2 (prostaglandin-endoperoxide synthase 2)
- SYNJ2 (synaptojanin 2)
- FBXO34 (F-box protein 34)
- RO60 (Ro60, Y RNA binding protein)
- ETV6 (ETS variant transcription factor 6)
- RAB1A (RAB1A, member RAS oncogene family)
- OGA (O-GlcNAcase)
- DNAJC1 (DnaJ heat shock protein family (Hsp40) member C1)
- ARID4B (AT-rich interaction domain 4B)
- LOXL2 (lysyl oxidase like 2)
- TRA2A (transformer 2 alpha homolog)
